Organism: Homo sapiens
Source: Harmonizome dataset LINCS L1000 CMAP CRISPR Knockout Consensus Signatures
Set type: gene perturbation
Association: gene-gene associations by differential expression of gene A following perturbation of gene B
Measurement: gene expression by L1000 assay

Increased expression (249):
CHAC1, ASNS, DDIT4, IFI6, SLC7A11, MX1, ATF3, IFI27, IFI44L, SAT1, PSAT1, CSTA, TFPI2, CDKN1A, IFIT1, EIF5A, DSP, CXCL2, IFIT3, RPS4Y1, IGFBP6, TCTA, S100P, RCAN1, CASP2,
EIF2S3, WARS1, ATF4, HSPA1A, BAMBI, BHLHE41, ELF3, GPX1, KLF6, USP18, BTG1, CEMIP, IFI44, LGALS4, SIK1, GARS1, IFITM1, SEL1L3, ISG15, TRIM22, CXCL8, MVP, STC2, ISG20, DDIT3,
INHBA, ASS1, YBX3, CREB3L1, ADAMTS1, GPX2, UPP1, SERPINB2, HERC6, PSAP, SERPINB1, ADM, CAMK2N1, TRIM29, MX2, PCK2, PCK1, SOX9, PHGDH, ETHE1, LY96, HSPA6, GPR137B, MMP1, TNFRSF10B,
NT5E, AOC1, DEPP1, PPP1R15A, LGALS9, GCNT3, AKAP12, SLC4A4, THBS2, MYRF, PLAUR, LCK, IRF7, TFF1, XBP1, NDRG1, CTSB, APOL6, SLC7A5, SLC7A1, MGLL, PXDN, GABARAPL1, KLK10, MUC5B,
SLC3A2, PLPP3, PGGHG, BLNK, ARHGEF2, SPINT1, MME, SPON2, ECM1, GSTP1, TSPO, IKBKE, KRT18, ACTA2, CTBP2, SHMT2, CALB1, AVPI1, CEBPG, CXCL3, TPM2, GRN, IL1RN, TSPAN8, BIRC3,
MUC5AC, KRT7, CPA3, PLAAT3, SMCO4, GOT1, BIK, TARBP1, CAPG, ADAM28, CD52, ALDH2, EIF4EBP1, CD9, FA2H, CLDN7, SERPINB5, GDF15, DDX60, SARS1, CANT1, ITGB4, HERPUD1, EYA2, TGIF1,
INAVA, IRF9, AARS1, ETFB, POLDIP2, GABRP, FOSL2, CTH, PDZK1IP1, COL1A2, FSCN1, EPS8L2, OAS2, ALDH5A1, KRT6A, CXADR, RBM47, ANXA11, HSPB1, ZMAT3, ADD3, MUC13, REG1A, LGALS3BP, KBTBD11,
VNN1, MMP19, GREM1, RCBTB2, PLAT, GMDS, AREG, CARS1, HSP90B2P, FERMT1, TRIB3, MID1, YARS1, S100A14, RSAD2, ZYX, CDH1, KRT17, PUF60, ZBTB18, SLC1A1, TIMP2, CNTN1, GUCY2C, CDH17,
TRIP6, ACADVL, RAB11FIP1, KLK11, CSNK1E, RETREG1, TMEM176B, HBEGF, MAFF, ITGA6, SCNN1A, SH3BP4, CYP3A5, MAP4K4, BHMT, CEACAM5, S100A11, TSC22D3, COG7, SULT1C2, TUBB2A, SMAGP, LARP6, TNFAIP3, FXYD2,
TBX3, SLC25A6, COL6A3, TXN, TOX3, IL2RG, SLC1A5, GRB10, GADD45A, KRT5, SNHG32, SERPINB9, OASL, CYBB, CLDN10, FYN, JOSD1, KLF4, RGS2, H2AC6, JUP, SELE, XPOT, ZKSCAN1

Decreased expression (249):
TSPYL5, POLE2, KIF20A, SFRP1, REEP1, SPARCL1, TMSB15A, PRKD3, DNAJA3, STK26, CEP15, RNPS1, GNAS, KCNS3, PDGFC, LAMP5, MGP, CADM1, ARHGAP29, ESR1, SEMA3C, RPA3, MAGEA3, SVIL, GYG1,
E2F8, CDC7, MAD2L1, FBXO5, SCUBE2, PLN, ADGRL2, CNN3, KIF18B, EIF4G1, LMO3, ELOVL5, GINS1, SLC26A2, CDKN3, OIP5, DBF4, CAV1, DLGAP5, PRC1, SFTPD, UBR7, SKP2, PHACTR2, NPTX2,
DEFA4, PSRC1, KLHL23, H2AX, RAD54B, HSPA14, SLC39A6, MYBL1, CES1, MRPL36, PTGER4, PBK, ISOC1, AURKA, ICMT, CCNF, SPC25, GTSE1, TMT1A, ANOS1, CDC42, NOTCH2, GSTM3, EMP3, CTNNAL1,
IDI1, RFX5, DPYSL3, ITGAE, CGRRF1, SNRPG, SHCBP1, SOCS5, CKS2, CHRDL1, LAPTM4B, PIGB, FANCI, ITM2A, HMMR, PRDX2, SLC29A1, TBC1D9, TSPAN6, NDC80, ADGRF5, CCNE2, CCNA2, PSMD6, GINS2,
GSTA4, TARDBP, TSC22D2, SORBS3, PGC, IFT57, SIKE1, RLIG1, TMX1, SLC27A3, HAUS3, VBP1, DEPDC1, SLC39A8, MCM6, NMU, KANK2, ITGB3BP, PCDH17, BUB1, TMEM106C, MYH11, RDX, MCM10, FAM234B,
CEACAM8, GEMIN2, HADHA, KIF23, DHCR7, PSMA2, USP7, NOTCH2NLA, BAG2, RSBN1, TSEN2, ZSCAN31, MRTFB, C7, TMED5, SUB1, NDNF, MT1M, BIRC5, MEX3D, AOC3, INSIG1, CPB1, NCAPD3, MAGEA12,
PLAAT1, PMS1, STARD7, FRZB, SMTN, NCAM1, CDKN2C, CKAP2, CADPS2, HLA-DPA1, TRAPPC4, PRKCB, DUT, UGCG, GNAO1, UBE2C, MECOM, SLCO3A1, CEP55, HP, BNIP3, NCAPG, ASPM, ARID4A, MMP9,
ALOX15B, COPS4, TSPAN13, TTK, AKR1C3, SPDL1, PLOD2, TM2D3, ARL6IP1, PDLIM3, TMEM109, GLS, NETO2, BCHE, EMP2, USP1, NOVA1, HMGN3, DCPH1, SPTSSA, RGS5, ANKRD46, MCM3, OLFM1, FASTKD3,
LCMT2, DPT, CDC42EP3, BMI1, MEIS2, PEX3, SACM1L, MPPED2, RXRA, ALMS1, PFN2, PPP1CB, KIF4A, PPT1, NEIL3, TMEM158, CHKB, NCAPH, FXYD6, ABCB6, LMNB1, LOC283683, KIF15, CLU, GET1,
CPVL, ANP32A, POGLUT2, PARPBP, SLC25A14, RPS6KA5, HS3ST3A1, MCM3AP-AS1, PLTP, AURKB, POLR3K, KIF14, LSM6, CDA, UBN1, COL4A2, EFHC2, AMIGO2, EED, BUB1B, COQ2, PAFAH1B1, GPC3, LPCAT1

Gene set: AFG3L2
AFG3-like AAA ATPase 2. This gene encodes a protein localized in mitochondria and closely related to paraplegin. The paraplegin gene is responsible for an autosomal recessive form of hereditary spastic paraplegia. This gene is a candidate gene for other hereditary spastic paraplegias or neurodegenerative disorders. [provided by RefSeq, Jul 2008] (NCBI Entrez Gene Database, 10939)
Link: https://ncbi.nlm.nih.gov/gene/10939
